BRD-K95033255
Homo sapiens, Harmonizome dataset LINCS L1000 CMAP Chemical Perturbation Consensus Signatures

Set type: small molecule perturbation
Association: gene-small molecule associations by differential expression of gene following small molecule perturbation
Measurement: gene expression by L1000 assay

Increased expression (327):
NKX2-1, GYPE, HOPX, TBX4, NINJ2, ICAM4, GYPA, ZBED2, ARID4B, FEZ1, MTERF3, CT62, ROCK2, GFI1B, GLP2R, ACTR5, NIN, NUFIP1, ARHGEF26, DDO, SFTPB, ECH1, APC, TNFRSF21, DENND1B,
ZNF362, MINDY2, FKBP14, ACSL6, IMPG1, CDH1, FN3K, MROH9, MAST4, APOBEC3B, RAVER2, COG2, FKRP, TNFRSF25, CD9, USP19, TMEM35A, RHD, ZBTB33, MN1, CHI3L1, SORL1, ZNF34, NT5DC2, MYO5A,
GPR25, MAP4K5, KCNAB1, XCR1, GAREM1, ZNF345, BPESC1, STAP2, OR2F2, REEP5, CLPX, CDH12, SULT2A1, HAUS6, FCGR1A, SPOCK3, MEST, SBSPON, CCDC88C, NDUFAF7, QPRT, P2RY1, DIXDC1, CAVIN1, GNRH1,
CSPG4, ITGA8, ANKRD36BP2, AQP4, CADM1, RAD21L1, GRIK1, SHH, VPS50, SFTPA2, TSPO2, DGKE, ZNF696, CTNND2, DDX1, REXO4, ZNF211, CFAP46, INPP4A, GALNT1, QPCTL, OTOR, PERP, DSG2, ARHGAP35,
ZNF271P, MTTP, ROS1, MORC1, GALR2, ACAD8, SMG1, ZNF157, ZNF7, ACOXL, NGDN, FGFBP1, ZNF232, RASIP1, KIF3A, NDRG1, ERG, UPK1A, SFTPD, FAM120C, PLXNA2, CCDC57, ZNF468, PPCDC, GAPVD1,
IFNA8, UBE3C, DDX5, KANSL1L, NPEPL1, DIS3, KIAA1549L, BRAP, NLGN4Y, NSDHL, SIRT7, ACSS3, LOC283683, RNF216, SC5D, ZNF571, IKBKG, ANGPT1, SREK1IP1, SPARCL1, TIAM2, IFNA2, FAM90A1, KLF13, SLC22A4,
KLHDC2, MAPK9, TAS2R9, ZDHHC18, MAPKBP1, LDHA, MYO1D, DOCK3, CNTN6, SPINK2, FOXK2, PEX13, MCAM, LRP1B, PCDHA6, EVPL, PURG, SCARA3, NKX3-2, MAN1B1, DENND1A, ZNF667, NRXN2, ITSN2, FOXF2,
YIF1B, KMT2B, PCDHGC3, KRT6A, TAF1B, SMYD3, SOSTDC1, TACSTD2, ANOS1, PF4V1, SYCE1L, DNAAF2, SYNM, KNL1, TSLIG2, TRMT44, EMILIN1, ZC3H14, DDI2, NARS1, TUBGCP4, TOPORS, ZNF81, SAP30L, ZNF350,
ZNF180, MRPL46, ZBTB38, AHSP, SLC67A2, AVIL, SCN11A, SLC6A12, PDLIM4, KANK1, RHAG, PKD1, BATF, THUMPD2, RTF1, GABRA6, TRIM29, TRIB3, SHBG, ZMYM5, DRD1, SLC35F5, TRMT9B, SHCBP1, KIF16B,
STK17A, MPZL2, DHFRP3, ACHE, COL4A2, ADAM3A, HGS, TMF1, CLCA3P, OR2J3, TXNL4B, DBF4B, SLC7A9, GPR50, ATOX1, ZMYM2, TCEA2, JAG2, LIMCH1, STXBP2, LPCAT1, ENTR1, SMTN, GPX7, HYOU1,
PEX14, ZNF254, SNHG20, RARS2, S100A14, MYO7B, PHLDA2, KRT36, THPO, B2M, CCDC82, TFAP2C, RGN, MAGEA11, HIC1, VTCN1, SLITRK3, CXXC1, RPS6KA2, UBE2J1, CFAP43, ICAM2, CPA1, PTTG2, PLCE1,
CTNND1, NDNF, INAVA, MCF2L2, TMPRSS15, CSPG5, ZNF576, RHCE, SKIL, ZNF234, TES, PCYOX1, MAPK4, DNAJC6, IL1A, PIN1, DCAF13, PHLDB1, NFRKB, JMJD4, UPF1, SLC38A10, REXO2, RABGAP1L, WSCD1,
KPNA1, OPLAH, KLF1, IL4, SBNO1, PPP2R2D, ZNF471, AQP3, OSBPL10, PCDHB8, TTPA, TRAT1, SLC43A3, VENTXP1, HNRNPA3P1, SAA3P, MTG1, KRT16, AGBL3, POLR3G, ORC1, IP6K2, DBP, DUS1L, CTRL,
SPICE1, ABHD14A

Decreased expression (266):
POPDC3 SCN3B TBC1D5 RPS11 NCKAP1L MID1IP1 NAP1L1 TBXAS1 RRAS2 ATP1B1 SNHG32 RTF2 EFCAB14 AGL CBFA2T2 DDX25 TPK1 SYPL1 FGR EIF3F CIAO3 CD37 TCL1A BEX1 DPH5
PTPRO APBB1IP FRS3 AGFG1 SEPHS1 MYRF ITGAM CUL4B ARHGAP26 GPSM3 LUC7L2 CBLIF USH1C FCMR CLIC4 OARD1 EEF1A1 KIR2DL1 NOX1 CREBL2 KCNE2 PGAP4 FCER2 PPP2R3A NCF2
SMS PTPN22 TM9SF4 LGALS9 SEMA3C MMP19 PREP AHCY COPS6 MAPRE1 STMN1 GDI2 RPS19 PAK2 RBMX EMC8 CHST4 NSG2 ASCC1 WSB2 LYVE1 PRKACA PDHX KYNU SOCS2
CLDN14 PFKFB4 CTCF TCF12 DMBT1 PRB4 PHF21A MARCHF1 CRMP1 NFE2L3 AP2B1 PHGDH SDHC HADHA ZKSCAN3 RUVBL1 PROP1 PPP1R1A SMCP MUC5B KARS1 TLX1 CSNK2B ACTN2 SEMA3A
NUDT11 HOXD10 FMNL1 NALF2 UBE2D3 UBE2I HIF1A PHB1 GFPT2 HIPK2 SYT1 PPIH SYN1 DXO RAPGEF3 TBL2 NME8 TAPT1 SLC30A9 PTBP3 TMEM248 BIN2 TFAP4 CSH1 CYP19A1
COMMD9 QRSL1 NAXD CTNNA3 GNG3 CBFB CD19 AGPAT4 MYF6 EIF3H CARS2 COQ3 TBXT GFI1 CDKAL1 KMO C14orf132 TMEM168 DOCK2 ERN2 ADIPOR2 TTN ADAM20 GSE1 TERF2
KPLCE MYDGF OPN3 RPS26 PIGN EOLA2-DT MPC2 KHDRBS1 WDR91 CHCHD3 CYB5R4 PTPA SLC35D2 SATB1 OR1D2 PAK3 OLFM1 COPS3 CXCL3 ORAI3 TCAF1 HCK KCNQ1 HSPB3 ANP32B
LILRB3 CAV3 RCAN1 EIF4B PSG5 PCNP RPL5 HLA-F-AS1 CLCN5 TSPAN8 INCENP SHTN1 GRP ASPHD1 SNF8 PLCB4 GRPR NPY6RP UGCG HIPK3 POLR1C RAD23B TCL1B MMACHC TNFRSF1B
PRB1 MAGEL2 CD180 PSMG1 MEFV DLL3 POTEKP AMHR2 MNT NFYC SLC2A3 FGGY ART1 CASR GH2 CD68 PRB3 PDE4DIP CCNB1IP1 CPNE3 GDAP1L1 CR1 SERPINA5 MYOT SCN5A
PLA2G2A EIF3M CFAP70 DIAPH2 STARD13 PXMP2 CD302 HDAC1 HNF1B HSBP1 VENTX NOCT SIDT1 SLC13A4 EHF CHGA SERPINE1 PTPN6 MBTPS1 C1orf105 TTC19 SMNDC1 RPL14 HOXB1 UBE2A
SLC11A1 NOL4 OR1F1 LSM3 PSG7 KIF21B COX6A2 NCAM1 RBL2 ARHGAP45 IL4R PRR13 ADCY2 TLR2 CAMSAP2 ATP5IF1
